SYK_druginhibition_285_GSE43510
Homo sapiens, Enrichr library Kinase Perturbations from GEO

Study: GSE43510
Set type: genes differentially expressed after knockdown, knockout, mutation or overexpression of the named gene
Resource: http://www.ncbi.nlm.nih.gov/geo/

Up-regulated or higher (300):
ADA, ADPRM, AGA, AHCYL1, AICDA, ALDH9A1, ALOX5, ALPK1, ANAPC16, ANKRD10, ANKRD30BL, ANKRD6, ARHGAP19, ARL14EP, ASNS, ATG2A, ATG5, AURKA, B3GALT6, BACH2, BBS2, BECN1, BET1, BICD2, BLM,
BRD3, BRD8, BSDC1, BTG1, C15orf61, CALM1, CARS1, CAST, CCDC171, CCNB2, CCNDBP1, CCNG1, CCNL2, CD40, CD79B, CD83, CDC16, CDH26, CDIPT, CDKN1B, CEBPB, CENPA, CENPC, CENPU, CEP55,
CERK, CHD1L, CHPT1, CHST15, CLDN15, COA5, COBLL1, COL14A1, CREB3L4, CTH, CTPS2, CYP2R1, DCAF12, DCAF7, DERL1, DHRSX, DIDO1, DMAP1, DYM, DYRK1A, EDEM1, EEIG1, EIF2A, ELAPOR1, ENTPD4,
EPB41, EPC1, FAN1, FANCL, FBXO30, FBXO33, FNBP1, FNTA, FOXP1, FST, FUBP1, FUCA1, GADD45A, GARS1, GINM1, GKAP1, GMEB1, GNB5, GNPAT, GNPTAB, GPANK1, GSPT2, GSS, GTSE1, HAUS8,
HCG27, HCK, HECA, HMGB2, HMGXB4, HMMR, HP1BP3, HRK, IER5, IFT20, IFT52, IGBP1, IKBKB, IPO9, IRGQ, JAK1, JAKMIP2, KANK2, KANSL1, KANSL1L, KCNMB2, KHDC4, KHNYN, KIAA0586, KLC1,
KLF6, KLHDC2, KLHDC7B, KLHL42, KRCC1, LDLRAD4, LETMD1, LTA4H, LUC7L, LUC7L3, MAP3K8, MAPKAPK5-AS1, MARCHF8, MAT2B, MBP, MBTPS2, MED25, MINPP1, MKNK1, MME, MPHOSPH8, MRFAP1, MRPL10, MRPS14, MT-CO2,
MT-ND2, MT-ND5, MTERF2, MTIF3, MYLIP, NARF, NBR1, NCAPD2, NDC80, NDUFB5, NEK9, NIPAL3, NIT1, NMRK1, NOTCH2, NR1H3, NUAK2, NUDCD2, NUDT7, OAZ1, OCEL1, OCIAD1, OIP5-AS1, ORAI2, PAIP2,
PAN2, PCGF5, PCMTD2, PCNT, PCTP, PEX2, PIAS1, PIGV, PIK3IP1, PIM1, PINK1, PITHD1, PJA1, PLCG2, PLEKHA8P1, PLEKHM1, PLPP1, PLPP5, PMAIP1, PMPCB, PNISR, POLB, POU2AF1, PPCS, PPP1R2,
PPP2R5C, PRDM15, PSEN1, PSMD10, PTTG1IP, PUDP, PUM1, PYHIN1, RAB3GAP1, RAB4A, RAC1, RAD51, RALGAPA2, RASAL1, RASSF5, RCN2, RGP1, RHOH, RITA1, RMC1, RMI2, RNF114, RNF141, RNFT2, RPL11,
RPL13A, RPL15, RPL3, RPL37, RPS6KA5, RSRC2, SAYSD1, SEC14L1, SERINC3, SGCE, SLC25A3, SLC2A5, SLC30A4, SLC35E3, SLC37A1, SLC6A16, SP110, SPG7, SRPK2, ST3GAL5, ST6GAL1, SULT1A1, SYAP1, SYK, SYT17,
SYTL2, TAF11, TAF2, TAGAP, TANGO2, TAX1BP1, TBC1D7, TCF19, TCF20, TECPR1, TEX38, THOC2, TICAM1, TIFA, TIPRL, TMED8, TMEM107, TMEM243, TMEM245, TMEM248, TMX4, TOP2B, TRADD, TRAF3, TTC17,
TTC32, UBE2A, UBE2G1, UBE2I, UBR2, VAMP1, WAC, WDR19, WDR27, WDR48, WDR54, WDR70, XRN1, YPEL3, YPEL5, YY1, ZCCHC10, ZCCHC18, ZFP62, ZNF101, ZNF266, ZNF385B, ZNF503, ZNF594, ZNF826P

Down-regulated or lower (300):
AATF, ABHD6, ABHD8, ABT1, ACAT2, ACSL5, ACTR5, ADARB1, ADK, ADNP, ADO, ADSL, AHSA1, AIMP1, AKAP8, ALDH18A1, ALG5, AMD1, ANKS6, ANP32B, ANP32E, ARHGAP30, ARL6IP5, ARPC2, ASCC1,
ATG16L2, ATIC, ATP13A5, ATP2A2, BANP, BCCIP, BID, BLNK, BMS1, BRI3BP, C12orf75, C1QBP, CAMK1D, CCDC88C, CCT4, CCT8, CD22, CD48, CD53, CD82, CDC123, CELF2, CHDH, CNBP, COA6,
CORO1C, COX5A, CRLS1, CRYZ, CSE1L, CSTF2, CTPS1, CTTN, CTU2, CUX2, DDIT4, DDX1, DDX21, DHX37, DIMT1, DKC1, DLEU1, DNAJA1, DNAJA3, DNTTIP2, DOK1, DRAM2, DTX4, DUSP2, EARS2,
EBNA1BP2, EIF5B, EPS15L1, ESD, ESR2, EXOSC2, FADD, FAM107B, FAM216A, FAM50A, FAM89A, FAM9C, FARSA, FCRLA, FDPS, FGD2, FITM2, FKBP15, GEMIN2, GINS3, GM2A, GNA13, GRAP, GRPEL1, GTF2E2,
GTPBP4, GTPBP8, HCCS, HDAC1, HDAC3, HIVEP3, HLA-DOB, HLA-DRA, HNRNPAB, HSPA14, HSPA8, HSPA9, HTATIP2, IARS1, ID3, IER2, IFI30, IL17RB, INO80, INPP5F, INSR, INTS13, INTS9, IRAG2, IRAK1,
ITGAL, ITGB7, JPT2, KBTBD8, KIAA1755, KIF3B, KLF13, KMO, KRI1, LAMP1, LDHB, LDHC, LDLR, LIMA1, LLPH, LPCAT1, LPXN, LRP10, LRRK1, LTV1, LYAR, LYNX1, LYSMD2, MACROH2A1, MANEAL,
MANF, MDH1, MFN2, MGLL, MMP11, MPHOSPH10, MRPL39, MRPS31, MTHFD1L, MTRR, MUM1, NAA20, NAPSB, NECAB3, NIFK, NIP7, NLRP7, NOL10, NOL11, NOP16, NOP56, NQO1, NT5C3A, NUDT3, NUP160,
NUP35, NUP88, NVL, ODC1, OGFOD1, PAICS, PARP2, PBDC1, PDE9A, PDIA4, PDIA6, PDSS1, PFKFB4, PFKM, PHF23, PIK3AP1, PIP4K2A, PKHD1L1, POLR1F, POP1, PPT1, PRMT2IP, PRPF4, PRPSAP2, PRTG,
PSMD1, PSMD5, PSME3, PSMG4, PTGES3, PTK2, PTPA, PUM3, PUS3, RAB33A, RABEP2, RACK1, RASSF2, REC114, RFT1, RGS16, RGS2, RMDN3, RPN1, RRAS, RSL1D1, RUVBL1, SAFB, SCD, SCO1,
SEC61B, SELL, SEPHS2, SET, SETBP1, SETX, SF3A3, SFMBT2, SH3KBP1, SIT1, SLAMF1, SLC15A4, SLC25A17, SLC2A6, SLC35D1, SLC61A1, SLC7A7, SLX9, SMOX, SNAPC4, SNHG12, SNORD81, SNRNP35, SNX12, SP140,
SPCS3, SPINT2, SPRED1, SRPRB, SRRM3, SRSF2, SSB, STAP1, SURF6, SYNCRIP, TACC1, TCOF1, TFR2, TGFBR2, TGS1, THAP2, THUMPD2, TIMM17A, TIPARP, TMEM126B, TMEM177, TMEM223, TNF, TNFAIP8, TNFRSF17,
TOR3A, TPI1, TRAF3IP3, TRIP6, TRMT6, TRUB2, TSPYL5, TTLL9, TUBB2A, TXNRD1, UBL4A, UCHL5, URB2, USP22, UTP25, WDR3, WDR33, WDR4, WDR43, WWC3, XRCC5, YARS2, YWHAG, ZNF232, ZNF473
